Genes Changed In Pons Of ATXN3-dupKI HET Mice GSE117605
Homo sapiens, Enrichr library HDSigDB Human 2021

Study: GSE117605
Set type: gene signatures collected for Huntington's disease research
Resource: https://www.hdinhd.org/

Genes (1483):
BAZ2B, IRF6, DDX60, UBC, DPYSL2, MRPL30, PURG, SERPINA10, TRPM6, MMAA, NPL, ZNF750, SLC37A2, BLOC1S4, SYN3, ITGBL1, TMEM108, NUFIP2, CHN2, NRK, HBA1, INKA1, FDX2, HPCAL1, CAT,
PRPF40A, CCL13, CYSTM1, FXYD2, BLOC1S1, LXN, CD72, PLA2R1, CD300LD, RTL8C, ZBTB20, STX19, EPHX4, MACC1, ATAT1, DDT, ZFAND6, TOX2, FAM135B, SPAG17, FOXO4, PCDHGB1, TMPRSS15, RBIS, ZFHX4,
CIBAR2, GLI2, GABRA6, PTPRQ, CTNNA3, PXK, MMRN1, UPF3B, PCDHGA7, NBEAL1, PLEKHN1, NEB, PCDHB7, DTNB, SIGLEC6, LSM1, KTN1, EPX, COMTD1, GABBR2, DDTL, COX7A2P2, NRN1L, VEGFB, POLR1G,
GPR4, ZNF865, IFITM10, MAMLD1, XPNPEP2, MPP4, TANC2, MICAL2, CNKSR2, SATB2, CDK2AP2, OMD, LCP2, HIF3A, MYOCD, MTERF1, CCND2, NTM, SRGAP1, RPS20, LRCH3, FAT2, ANKRD34B, ZFP14, CORO6,
PROB1, AGT, TJP3, CDK12, CFAP69, FAM177A1, IL12A, CFAP46, SMPX, H2BC21, THOC7, ALG3, IGFLR1, BICRA, PAX8, POM121C, CBLN3, PSMC4, WBP1, CCDC74B, STAG1, ADGRL4, USP2, PHYKPL, GJB6,
PPP1R3B, CISD1, DYNLRB1, MT1X, JMJD1C, TMEM74, LRRC19, SLC7A15P, F2RL2, CD82, ZNF728, FZD3, ESRP1, H2AC20, ATP1B3, MMP12, MRPS2, IL18BP, IL36G, ONECUT2, ANKRD29, LIX1L, ID1, MAML2, CXCR2,
SPATA9, CLEC2L, MT-ND2, PSMG4, LCTL, PACC1, H1-5, TMEM258, PDGFA, CENPF, CCDC182, EPHA6, C5AR1, FUS, ARFGEF3, PSMA2, CRYAB, ELAVL4, GADD45GIP1, THEMIS, QSER1, YBX2, TRPM1, TP63, CYP4F2,
VSTM4, CTNND1, KCNIP3, CHERP, HYKK, NDUFA6, ATP5PD, MFAP3, CNOT3, DCAKD, RINL, NASP, ZFP37, VKORC1, ATG10, ATXN2, ELK4, RPP21, ZNF729, SEC24A, CDH3, ACSS3, MYH11, FA2H, CENPX,
GLRX5, HOXB7, NPAT, ZNF280C, DMD, FAM221B, SGCD, GLT1D1, GDE1, PALM2AKAP2, CCDC18, SERPINB1, EDF1, LYRM1, ZNF652, GRK1, SPAG5, SLCO1B1, NDST4, GSTM5, USF3, HMGCS1, TRMT112, KMT2C, ZNF732,
YAP1, CENPU, PDE5A, MRPL34, PDE8A, ANKRD12, KCNN2, PYY3, MED26, CYP24A1, SPA17, TRPV3, PCBD2, SEC14L4, ZNF726, COX7C, AKAP9, ARPP21, DYNLL2, CENPI, EFNA1, FAU, PLAGL1, CBLL2, CCDC28B,
OR10H2, GPR171, EZHIP, OGN, FEM1A, OTOS, MAP3K7CL, CCDC183, SAG, PARP2, GABRR2, TMC6, SCN2B, ZNF407, H2BC7, LRRC7, SYCP2, GNAI2, NCOR2, MUC6, CREB5, ZNF609, FOXC1, TREX1, IL17RB,
GDF10, OR52W1, IFT43, NRXN1, PCP2, GUCY1A2, HYPK, ARHGEF18, BNC2, IFT70A, GPR82, ID3, GSTP1, RGS1, CYBB, MYH4, DIABLO, NAALADL2, ITPR1, PAM, FGD4, VMAC, SI, DEPDC1B, PRR23B,
HDAC9, TENM4, ZMAT1, GYPE, UBN2, COX7B, NXPE2, BTBD16, LGI4, ZNF490, FN1, ADCY6, SLFN12L, CD68, MLIP, COCH, RARA, POU3F4, ACE, NPY, ITPRIPL1, LBHD1, ZNF488, POGZ, PSMC3IP,
RTL8B, ATP11C, UNC13D, VPS37A, MS4A4A, ZNF511, CORIN, AJAP1, CENATAC, FYB2, TTYH1, LSM2, SHQ1, CCL27, OR10H1, DLX6, CCDC59, OLIG2, LEO1, SYNE2, HSPB6, CYP4F12, ZIC5, AGBL1, SCML2,
CREBBP, MT2A, FAM50A, NID2, SEPTIN1, KCNJ10, CD180, XKR6, OPRM1, BEX2, HTR2B, AXIN2, TFG, ANGPTL3, FTH1, RAB5IF, GCM1, BCL2L14, RPL27A, MYH7, FOXF2, COX8A, DCDC2B, SLC26A1, GCHFR,
NDUFV3, NETO2, ZNF90, PSG3, TYMS, RASGEF1B, PRR36, ZNF600, FAM135A, HES3, BEX1, PCDHB8, TPGS1, ZC3H6, RERE, SHISAL2B, LRRC18, PIK3R5, HBA2, RASL10A, MCMBP, IL18, UBE3D, PCSK1N, RPS27L,
GPR88, TAF9, SLFN5, NPAS2, CEP290, NSMCE4A, SCMH1, ZNF235, PPP1R1A, VPS13B, ORC6, DUOXA1, NRXN3, THEM4, ERF, COX7A2, NR2F1, DPCD, FXYD1, TEX47, MYLK4, SYT10, NFKBID, CD28, ETHE1,
DMRTA1, ONECUT3, NDUFAB1, STRN3, NDUFAF6, MT-ND5, SST, RAMP2, TPM2, ASH1L, PCDHB11, SLC13A1, SH3BGRL3, ZNF804A, ARHGEF33, CMTM5, STAC3, PTGFRN, ERCC1, ANKIB1, HTR2A, ADH1A, ADORA2A, TCP11L1, CEACAM7,
ACTA2, CACNG3, TP53BP2, PLIN4, ADH1C, ZNF382, DIAPH3, PRKDC, CEACAM1, PLD6, FCER1G, PLEKHA5, UQCRB, CAMK2N2, GJA1, SPDYA, SFR1, CCK, FRAT2, MRTFB, SOX18, FAR2, HCN1, ADGRG5, CCL8,
PILRB, P4HA3, RTL1, MED29, MT-ND6, TGFA, METTL27, BASP1, CD300LF, MS4A4E, MYL9, LTBP1, HLX, KMT2E, FOXQ1, KLF2, KLHL28, CATSPERE, IQCJ, SLURP1, SACK1D, ZNF107, ARID2, GIGYF2, RRAS,
PGLYRP1, TAOK1, GSDMA, IDUA, HOXB6, PCDHA8, GAB3, RTP3, GPX3, FAM186A, SLC26A3, CD248, GAS2L3, CIAO2B, HSD11B2, QTRT2, FBXO4, CRB2, ZNF333, RPGRIP1, NUDT21, TAC3, OVOL1, GINS2, LENG9,
DMXL2, PAPOLB, SLFN12, NCAM1, FZD4, TM4SF20, SYN1, FGFR4, MEST, TMPRSS11D, S100A11, RNF111, DZIP1, MARCHF11, HSD3B1, ARHGDIG, ACADM, SETD2, MTRFR, HIGD1B, ERC1, PTPRD, EIF3K, GPR183, ZNF418,
SLC1A2, TMA7, MUCL3, GABRB1, ARHGEF39, SLC38A6, REV1, DNAJC24, PTGES3, SCAPER, TLCD3A, PTRHD1, TNS4, COPS9, MORN2, DEXI, MRPS15, PHF14, E2F2, DCXR, MALSU1, RHPN2P1, ACD, TCEAL1, FILIP1L,
MS4A6A, ITIH3, GRIN2A, MAP1B, RPL14, MBD5, PABPC5, NUP43, H3C13, PIBF1, POU4F1, BMPR2, ANTKMT, MED30, ZNF117, TAS1R3, H2AC4, EEF1AKMT1, GOLGB1, GABRG3, OPTC, CEP85L, OPN4, PPDPF, GLCCI1,
TCF7, PLA2G5, BCL2L15, CSNK2B, TXLNG, EMX1, CDKN1B, CLDN11, DARS1, RBM14-RBM4, MED21, KLHL17, LST1, SCG5, CDH15, SORBS2, NCOA6, RNF43, MFSD2A, UCHL3, CCER2, VIP, GFRA4, CLDN4, VPS25,
CR2, ZBTB8B, CARMIL1, SPATA33, CARHSP1, PSG1, PRR23C, ZFHX3, GTF3A, WDCP, RIF1, TRPV4, MORC2, CDH12, DNAH11, ZCRB1, COL8A2, SHC3, RORB, GATAD2B, NEUROD2, SS18L2, KMT5A, HMGA1, ECI2,
RP1L1, PCGF6, SAP130, DCST1, CPA6, PCDHA9, COX20, CA7, POM121B, C2CD4D, SELPLG, CFAP126, BOLA3, H2BC5, UBA52, SNX11, IFT70B, ZNF716, CRAMP1, SEPTIN2, SRPX, CMAHP, NUP214, ZNF708, SMC3,
ZSCAN10, FAT4, ZFR, TASL, UIMC1, PAIP2, NEDD8, PLPP3, FGF10, CREB3L1, TRNP1, CEP20, PCBP3, QRICH1, SPATA31F2P, DLX3, HINT1, OTUD7B, DENND2B, NRG1, TMEM160, FER, CDCA4, B9D2, HRCT1,
ZNF136, RPS5, KLK6, ENDOG, GRPR, ONECUT1, RDH5, TNFSF9, SRGN, RTN4R, SH3PXD2B, ALK, ZNF398, MMP13, DDX3X, CAMTA1, HSPA1L, TG, TRMT1L, NF1, NOP10, CYP4F3, FOXJ3, CYB5D1, CORO1B,
EFCAB5, LETM2, YPEL3, CEP76, LAMTOR3, GNG13, CCDC74A, ATN1, ZNF880, FLI1, ERBIN, PROSER1, TTC9B, ELOB, ALG11, MT-CO2, GYPA, APOA1, PPIE, PSG9, LRRC75A, ANKRD1, SPATA31F1, SPTA1, PRDM9,
SPACA6, CSNK2A2IP, SNAP91, TMEM35B, MUSTN1, TNFRSF13C, GFY, ZNF483, CMYA5, AKIRIN2, IL12RB1, RRBP1, PRR23A, ARC, HELZ, IGSF9B, GNAI1, RNASE1, BOD1L1, ARL10, PYHIN1, ATF2, SELP, GNAT1, HAS2,
DKK1, CST3, DMRT3, FOXD1, IFITM2, SWT1, NDRG2, SPATA7, RPL13, APRT, NFIA, DDI1, PLA2G4A, ABRA, IDH3G, RAPSN, SLC45A3, MRPS24, ASXL3, METTL21C, NDUFS8, EIF5B, GPR87, ANO3, TMEM254,
CHIC1, TRA2A, MDGA2, SLCO6A1, IFITM1, SLAIN1, CALR4P, OR10H5, XKRX, DMRTC1, CSMD3, LRBA, RBM33, DST, DCC, LAMTOR5, FSTL4, IL2, SLAMF7, GLIS1, PPARGC1B, CCDC3, IGF2BP3, XKR4, ZKSCAN1,
CEACAM5, FIGN, MRPL53, EPYC, TYMP, NFKBIB, CD300E, CDR1, PPA2, RP9, EBF1, RPL19, UBALD1, ABCA8, TFAP2A, SAP25, PCDH11X, CEP112, RUNX1T1, CEACAM21, GIN1, INSL5, BTLA, CFAP300, PRL,
FAM120C, GCNT7, SEC24B, GPR139, MPIG6B, APEX2, RPP40, ZBED6, ASAP2, ZNF493, HNF1B, PDZD9, CD79A, SP2, MSRA, ZFAND5, DMRTC1B, SULT1A1, PDE6A, NEFM, RPL18A, NDUFB8, KANSL1L, DHTKD1, LRRIQ1,
BPTF, DALRD3, POLQ, BARHL2, DPF1, LIN28A, NDST3, PP2D1, STK3, NTSR1, KNL1, TAS2R4, FHL2, RAB20, H2AC8, ATP5IF1, NENF, TMED3, ATG12, CEP162, BRCA2, POU6F2, MSH5, SVEP1, IQCK,
CDKL5, LAMP2, GAL, IL17RD, KLHL10, ARG2, H2BC13, MAGEB16, R3HDM1, SOCS7, FGFR3, YBX3, SH2D3C, ADAMTS6, ZNRF3, POM121, ATAD2, PAX5, MTHFS, DPM3, TMC3, KRT28, SFT2D2, DGKA, POU5F1B,
CAAP1, SP110, TACR1, APBB2, NSG2, INKA2, GNAS, HERPUD2, PHF6, DUSP3, ZNF718, CAPZB, PRDM8, RTL8A, PMS1, GALNT10, MT-CYB, SERPIND1, COX6C, SYNE1, TCF15, ARID1A, PCDHA7, SERPINA7, ZNF208,
RAB4A, WIPF3, CD209, EFNA2, OSMR, SH3RF3, QKI, CCDC66, DAP, FAM178B, NABP2, PPBP, KCNG1, RPL17, TMPRSS4, PRDM7, EPB41L5, CABYR, PRRC2C, MNDA, RBM38, KCTD14, PCGF1, PMP22, CLOCK,
CEACAM6, CCL11, MRPL54, AQP6, SMAP1, HMGB1, GPS2, LY6G6F, ERFE, PRDM5, CES2, MGMT, DPAGT1, ZNF292, CPA4, SEC11C, APPL2, NAT8, CDK6, ANKRD17, TENT2, TBCK, ZFP36L2, CNOT4, AOC3,
SBK3, HECW1, AQP1, CD24, EDA2R, OLFM1, TMA7B, SLCO1B7, TMEM79, GRIN2B, WFIKKN1, RPL28, NMRK1, ZNF595, ZNF580, CEP295NL, PLAC9, TMEM150A, CKAP2L, TBC1D19, H2BC8, CLDN8, SNX3, KCNJ16, NFAT5,
DNAJC4, ADH1B, ERC2, ENPP2, NEUROD1, CLTC, PCDHGB8P, FBRS, NT5C, H1-3, DOK1, IFITM3, PRR15L, PSG4, BMP7, UBE2E1, MEGF11, PTCHD1, RAD9B, ZBTB6, HSPB7, REEP6, CTXN3, ZNF362, KCNH5,
CCDC15, ENTR1, PDE6G, RFX7, GPR151, CATSPERZ, TIMM8B, CRYAA, PSG6, SLC29A3, DDX3Y, RALGAPA1, FAM20A, HIPK2, RPL10A, ZNF182, CHDH, NAV2, DAO, REV3L, CNTN5, SCAND1, MT-ND4L, RBM4, SEMA6A,
RPL32, FAT3, ADGRV1, PSG7, SLC35B1, RPL27, ANKRD34C, PYY, CRIPT, ARHGAP21, OCSTAMP, LSM7, CBR1, SASS6, LNPEP, RBM14, NDUFB7, CCDC169, C8G, WHAMM, ZGRF1, ZNF800, ASCC3, ARL8B, PPP1R3E,
ZNF644, GRINA, SPATA3, RIMS2, IFT20, MKI67, CENPV, SNAI2, MSH4, SULT1A3, PRXL2A, ZNF784, TRIM56, KRT7, WNT10B, RPS19BP1, HIVEP3, PPP1R17, NRG3, GPR75, TMEM82, ZNF746, CCNB1, POLR2C, PNPLA2,
ANKDD1B, NUP98, ACY3, TRPC6, GJB2, ALAS2, RPL21, HBQ1, ELOF1, PRICKLE4, RAD52, LPP, LRRC39, SCX, SLC35F4, SMIM29, CBFA2T3, TMEM60, CREG1, SULT1A4, CNTN4, PCDHB13, WNK1, RANBP9, LYSMD2,
NDST2, PCDHA6, METTL21EP, UPF2, MYBPC3, TMEM150B, GYPB, GNG5, KLF12, HSD17B2, KMT2A, SFRP5, FCRL6, PDS5A, H2BC6, AANAT, SLC8A1, H2BC11, HGS, PDE6H, RGS19, FKBP9, TMSB10, VAT1, YIF1B,
CCDC121, SACK1B, PCM1, MAST4, POLR2A, FMC1-LUC7L2, SSC5D, NDUFC1, NAALAD2, H1-4, IER5L, ETNPPL, SERF1A, NDNF, LACTBL1, FUT9, EIF4EBP1, SMOC1, STAP2, PCLAF, R3HDM2, PDIA4, SELENOF, VAX2, PTCHD4,
SLC5A12, AGPAT2, NIPBL, ZGPAT, PABPC1L, TM2D1, ALKBH7, GRP, RCCD1, WNT3A, ANXA11, SLC6A20, DHRS3, MTX1, SERF1B, GLI3, MS4A6E, CFAP47, TRIM40, CISD3, GRN, H2BC10, CALCA, ADNP, DCDC2C,
NTF4, HSPB1, WDR27, EMCN, CRAT, SLC5A4, SPATA31D1, NDUFAF4, BHLHA15, UQCRQ, G6PC3, NR4A2, CARTPT, SIGLEC1, PRELID1, HSD3B2, WDR89, FBXL22, GP1BB, TET2, NAT8B, EXOC4, CRTAM, SULT1A2, IL33,
NFIX, PTPN22, METTL23, PF4V1, GNG3, NEFH, ZMIZ1, TSR3, PCDH11Y, NT5DC2, H2BC4, PCLO, CXCR1, ZFP2, S100A8, SIGLEC24P, POLR2I, CHGA, PAPOLA, INO80D, ALKBH6, H3C15, EXPH5, SEBOX, GNG5B,
NAA38, STARD6, ZNF771, FMN1, BBLN, KIF24, LRRC17, ZNF711, RWDD1, DGKH, VASH1, RPL36, CALB1, NKAIN4, PCDHB12, SPINT2, COMMD3-BMI1, COL8A1, GSTM1, SHANK1, PDAP1, CAPS2, ABI3BP, ATAD2B, KLF5,
MYMK, BAMBI, GLIS3, NTSR2, NCAPG, ZNF99, SMAD4, DYNLL1, XPA, PLEC, PPARGC1A, ZNF804B, GAMT, GSTM2, MRPS6, BAZ1A, MOAP1, RUNX2, ISCU, APOC1, BRWD3, AMD1, FAM193A, UXS1, SELENOV,
COX6A1, WASL, SLC22A8, CEP350, HCFC1R1, TRIOBP, RAB5A, RPL4, PSG8, TEDDM1, TTN, RTCA, HMX2, MPC2, CD33, LCA5L, KCNA2, CRIP3, CCNK, CCDC171, ANKEF1, SLC60A2, IL11RA, MMACHC, POU3F2,
BMI1, DCTD, SIGLECL1, CHCHD10, GPC6, NEXN, DR1, PF4, CSMD1, CYP4F11, BSN, H2AC19, ABHD14A, FAM227B, RHPN2, GRIK2, EP300, WDR44, EVI2B, SLC13A5, AFF2, AKAP5, TAGLN2, SRM, FMC1,
CNTN6, RPRD2, TMCC3, PPIL6, FAM107A, FAM89B, SNAPC3, SLC27A6, PLP1, ABCC2, MAN1B1, STK32A, CAMK4, CARD19, CACNA1F, LY6G6E, SSTR1, PTGDS, SELENOM, ASTE1, SLITRK3, SMARCA1, CFP, NDUFS7, NAB1,
VSIG8, SPATA31D3, TZMP1, NDUFAF2, FRAT1, HIF1A, ARGLU1, CBLL1, PENK, FBRSL1, ALMS1, PALMD, CNPY1, TNFSF18, SLCO1B3, TRIR, GOLM2, DESI1, USH2A, KRTCAP2, NLGN1, RAD50, APC, LTBP2, GABRD,
USP50, POP7, KCNH7, B3GNT5, PWP2, MAL, MCIDAS, AIG1, HYDIN, ALDH1A1, ANGPT1, RAPH1, FASLG, DCTPP1, VCAN, IL16, OSCAR, BRI3, CDKAL1, TOMM6, H3C14, FCMR, FXYD5, ZDBF2, RNF180,
PPP3R2, TYR, TSPAN18, ACOT13, IL20RB, ZNF91, EVA1B, POU5F1, LRTM1, UBB, YLPM1, BMP2K, HACD1, RPUSD1, GPRIN3, NPAS3, NDUFA12, GNAZ, IGFBP7, WNT3, CPOX, H2AC18, MYOD1, EIF4EBP2, SLC35G2,
UQCR10, ZDHHC22, ZDHHC21, EP400, RPL37, RGCC, MPV17L2, CCND3
